Set: AC-55-XA97_1uM
Species: Homo sapiens
Database: Harmonizome dataset NIBR DRUG-seq U2OS MoA Box Gene Expression Profiles
Description: Dose=1uM, Brequinar, Dihydroorotate Dehydrogenase (DHODH) Inhibitors targeting DHODH (Novartis, 57030)
Link: https://pubchem.ncbi.nlm.nih.gov/compound/57030
Set type: drug perturbation
Association: gene-drug perturbation associations by differential expression of gene following drug perturbation
Measurement: gene expression by RNA-seq

Increased expression (612):
TMSB10, FDXR, RNASEH2C, S100A6, PHLDA2, TP53I3, GPX1, POLR2L, MDK, DCXR, CCDC85B, C19orf33, CDPF1, HCFC1R1, GPX4, ELOB, RPS15, PRDX1, GPNMB, ISG15, GSTP1, LAGE3, SELENOM, PHPT1, EIF4A3,
SPTAN1, SERF2, FTL, RPLP2, ROMO1, OST4, IFI27L2, UBA52, RPLP1, ATP5IF1, TUBB2A, JPT1, LARP6, RPL35, DDTL, RPL12, SELENOW, TUBA4A, FAU, C5orf46, CNFN, S100A2, SERPINE1, RPS10, TK1,
OAZ1, MYL12A, FAM89B, BOLA2B, NAXE, NDUFA13, MZT2A, INSL4, SERTAD1, NDUFB2, SF3B5, TSTD1, UQCRQ, RPL28, DENND10, PFDN5, NDUFA2, AVPI1, COX5B, EGFL7, C1orf122, SLC6A8, PRDX5, RPS2, CCT4,
S100A13, RPS21, CCL26, RPL37, COX6B1, PGF, NDUFB9, SH3BP4, RPP21, TIMP1, RNASE7, SH3BGRL3, CCN2, MZT2B, BLVRB, MARCKSL1, SAC3D1, RPS18, RPL38, PLK3, NDUFA3, TPI1, HES6, IFI30, ATP5F1E,
NINJ1, F2R, RPSA, SOD1, ATOX1, RPL36, UBB, LY6E, SLC25A39, RNASEH2A, NENF, DGAT1, RHOB, COTL1, S100A10, GAST, SLC25A21, RPP25L, NECTIN4, CKB, SPANXB1, RPS29, NEDD4L, RPS4X, MT1X,
NXN, LCE1B, UQCRH, CDK2AP2, RPS9, RPS27, LRATD1, PNPLA2, BCL7C, BLOC1S1, SELENOH, LCE1E, HLA-E, RBM38, COX6A1, ACSS2, EEF1D, NANS, MAGED2, COX14, SMIM29, IGFBP6, VSTM1, RPL8, NME3,
NDUFS5, DBI, C19orf81, RPL19, PSME2, GLS2, UBL5, SULF2, NAA38, NME1-NME2, PTRH1, SPANXN3, NXF1, AKR1A1, TXNDC17, KRTAP2-3, GUK1, BDH1, PNKD, NRIP3, CDIP1, MICALL2, COX8A, NDST2, PAGE2B,
NBEAL1, MKNK2, CIB1, USH1C, ASL, SPHK1, NNMT, HOXD1, PSMB4, GABARAP, TSPYL2, COPRS, BEX2, MAFK, UQCRC1, RABAC1, TMEM147, FOLR3, RPS19, CSRP1, PTPRK, CREB5, KCNJ3, GRHPR, TRAF4,
GDF15, SNRPD2, RPS17, TNNI3, QPRT, LMNA, MYL9, NDUFAF3, SOAT2, RGS2, NDRG1, RPL26, TMEM256, RPS24, RPS27L, SLC33A2, DNLZ, ATG2A, PIDD1, BIK, MLF2, PTMS, MICA, S100A9, RPS11,
COXFA4, HEXIM1, FRG2, TUBA1A, FDFT1, RPL15, DEF8, FAM177A1, FOXP1, HSPB1, PHLDA3, UPF3A, COPS6, TSEN34, FSCN1, TROAP, PRDX2, MEA1, CD70, CCS, APRT, BBC3, PPDPF, NDUFA11, TMEM106C,
FIBP, GGCX, MIEN1, RPL18A, RPS27A, SEC14L2, PARD6G, AK1, TAF10, GAPDH, DNAJA1, CIAO2B, MAFA, RGS16, RPL27, PLEKHO2, THEM4, WWOX, ORMDL2, CLIC3, ATP5MG, SLC25A1, TMEM219, TYRO3, BRINP2,
SUGCT, YIF1A, ERG28, HLA-A, C11orf96, MRPL13, TMA7, METRN, TSC22D4, CD63, ARID5A, LOC112694756, PSMD2, RPL27A, DAAM2, RPS16, NPPC, TREX1, PDE4C, SYCE1L, RPL30, UROD, TNFSF9, CNPY2, TECR,
MRPL41, RUSC1, HAP1, IFITM3, IER5, ZNF90, RAD51C, RPS23, DISP3, RPL37A, SIKE1, APOBEC3C, SLC25A4, GSTT2, AP3B2, UCP2, ECH1, ATP5MC1, SSR4, HINT1, C19orf12, RPL29, PTK2, ZNRD2, MSX1,
PTPMT1, AURKAIP1, RPL10L, DYNLL2, SRRT, CYSRT1, ATP6V0B, ALKBH7, GASK1B, NEFL, LAMTOR4, RPS13, TAX1BP3, PTPRN, CREB3L4, SYT4, GALK1, COX4I1, COQ8A, TMEM158, MVD, HSPB8, ARC, C12orf57, RPS20,
SNRNP25, ALOX5, LCE1C, NADSYN1, TENT5C, POP5, PHKG2, GPS2, RPS3, NDUFC2, NKD2, JUND, RTL8C, MED29, ACOT1, RPS12, LMF2, TMEM107, RPL22, XAGE1A, PCMT1, CFLAR, MYL12B, CAMK2N1, IDI1,
TMEM255A, FAM53C, PSMB6, MAFF, RGS3, SCO2, FKBP2, FAM222A, HLA-C, EMD, CHAMP1, GSTO1, NDUFB7, ADM, B2M, TP53INP2, CARHSP1, RPS5, BORCS6, ALKBH6, LRWD1, C8orf82, COQ10A, SLPI, CCND3,
MXD4, SCN3B, PTTG1, PDLIM7, HACD1, ETHE1, C11orf24, GDF7, SLC48A1, COX6C, BIRC2, S100A4, TMEM208, SDHAF1, SLC16A3, AGPAT2, TUSC2, OGFR, PEBP1, COG3, RPS6KA1, GPX3, TNFAIP1, GGT1, CSF1,
CGGBP1, POLR2C, C22orf39, CA2, HLA-B, RPL31, POP7, IFI6, GAMT, STMN1, PRDX4, PPY, TAGLN, REXO2, TMEM141, PRAF2, ZNF280A, RHOV, POLD4, NGFR, GAREM2, ETV4, BAX, MPDU1, NKD1,
PREB, GNGT2, REEP2, ARPC5L, APOL1, SIPA1L3, TCEAL2, HAPLN3, DHRS11, INPPL1, ALDOC, RPL39, EFNA1, WIPF1, ACOT2, C1QTNF2, MAP2K3, TAGLN2, SIX2, SCRN2, KLC3, TACR1, DPM3, FBXW5, PAGE2,
AGBL5, NOSIP, RTL5, SOCS3, PRXL2B, EEF1B2, ID4, RND1, VKORC1, CYB5R3, ZNF488, IFITM2, P4HTM, CBX7, FBXL15, VPS28, ZNF34, NUDT22, FAM185A, CDC42EP4, ZNF644, DRAP1, PSCA, SIGMAR1, POLE4,
KLHL24, GADD45GIP1, MMP23B, SCAND1, PINK1, PGRMC1, TNFAIP2, CTTN, SLC12A4, BCL2L12, TINAGL1, SORBS1, GMPPB, ZNF442, NEDD9, ZNF593, IRAK1, COMMD5, NATD1, TUBA1B, SSH2, NDUFB11, IER3, ZNFX1, YPEL3,
MOSPD3, CBX4, ZNF844, LGALS1, GSTM3, HELZ2, MOGAT1, MAP1LC3B2, CRTC3, AREG, RPL9, AP2M1, NLRP1, CES2, NR4A1, PXMP2, TP53I13, ROGDI, UNC119, ERV3-1, HSD17B8, OAZ2, EFNA4, FAM120C, TESK1,
MPLKIP, SOX17, FST, NAA80, PFN1, ADRM1, ENO3, AKR7A2, NCAPG, CYTH2, RPS8, AKAP8L, RBM8A, BMP2, PRADC1, COPE, MADD, CDC42EP3, MSX2, ZNF451, FASN, KRT17, MCRIP1, FAHD2A, NANOS1,
INPP5J, GAREM1, TLR4, TLE5, MARVELD1, OTUB1, BSG, GGTLC2, ZNF487, TP53I11, ZNF784, TBCC, CUTA, NUP93, ARL4D, COX5A, CYGB, TBC1D10A, OPTN, MYLIP, KPNA4, RPS6, S100A11, TUBB6, ABHD14A,
NSDHL, UPP1, TXLNA, UBTD1, GSDMD, SMG8, TMEM120A, SLAMF9, SGSM1, EN2, GSTK1, INKA2

Decreased expression (604):
RAD23A, ID1, RUVBL1, RAB32, SF3B3, GNB1L, CDKN3, MRPL58, PCLO, SKA2, PPM1G, POLA2, CIRBP, KPNB1, CCNI, MCM6, KRT75, DTYMK, CHD4, MCM3, SNRPA, PSMD3, IMPA2, BABAM2, MELK,
CPNE1, CMSS1, TPM1, EXOSC7, RBM10, AP3D1, EIF2S1, HMBS, DNAJC11, RBM3, POLR2J, HSP90AB1, ANAPC7, XPC, RNF187, RFT1, ATAD3B, EWSR1, NONO, MYH9, DNPEP, HNRNPDL, SMG9, SERPINB6, EIF4EBP2,
ATRIP, TRIP13, ATF4, NRDC, MRPS27, AFG3L2, DYNLT1, DNAJA3, LAMTOR1, PLEKHG3, CDCA4, MCRS1, PRPF19, ILF3, COX15, ARMC7, NUCKS1, MKI67, PABPC4, FAF1, ANP32B, HNRNPD, GSTZ1, DENR, HINT2,
GTF2IRD1, SRSF5, XPO1, ZNF609, MAPKAP1, EIF3C, RBMS2, PGM1, VPS39, RPL22L1, MICU1, CENPH, MAP2K5, PFDN1, MRPS18B, RBFOX2, PSRC1, EDN2, XPNPEP3, MCM7, CCT3, PPP1R10, DDX39B, KTN1, SUN2,
TAFA5, INTS14, CINP, DGCR2, MAP4, CRK, DUS2, TXNRD2, TIMMDC1, FADD, MKS1, EEFSEC, PEF1, PIGU, UBTF, THG1L, UBOX5, C15orf61, APEX1, EFR3A, KIF18B, GNB1, PEX14, TKFC, SLC7A11,
HMGCL, CENPF, SLC12A7, TMSB4X, TRRAP, NFYC, EDIL3, SDK1, NF2, BCAT2, ARPIN-AP3S2, SUPT16H, PSMD7, NCBP1, NCAPD2, CDC20, PPP1R13L, UBE2D2, EXT1, GMDS, UBE2E3, ERI3, UBE2V2, KCNN4, CKAP5,
POFUT1, SMARCA4, FRMD5, SLC38A10, PPP6R2, MAML1, HSD17B4, SNX17, GATAD2B, HNRNPR, LRRC23, DDX39A, HDGF, INTS4, COG4, RAB8A, TPX2, DRG2, PGRMC2, MRPS33, LETMD1, TELO2, HADH, TRPC4AP, HSPA8,
BMS1, JPT2, CBY1, EIF6, ACBD6, ARF1, ARCN1, CHMP4B, IARS2, KXD1, COMMD7, HEMK1, ACTL6A, HPS4, MTHFD1, COG2, MRPL57, GGA3, WASHC5, LARP1, MAGED1, POLDIP2, CMTR1, PMEPA1, KHDRBS1,
DNAJC1, CRADD, ORC5, AAAS, RNF26, SHC1, ABCF2, PES1, PHC2, TBC1D7, SMIM19, SNRPB, ZNF76, SIPA1L1, UBAP1, PHB2, CTDSPL, RBM14-RBM4, SERPINH1, ANKS3, SEPTIN9, ACTG1, RUFY1, RAB34, WNT5B,
PLCXD1, ARIH2, CFDP1, NAPRT, ARFRP1, CNOT11, PIF1, USP22, DNAJC5, ARHGAP35, GUF1, CCM2, PRKCA, TRIP10, NPM1, LMNB1, NCOA5, DNAJB12, TLCD3A, DUT, ZCWPW1, SRSF9, PHF19, GATB, SPATS2,
DHRSX, RTF2, ACTR3, TOMM40, UBE2C, ERBB2, DAZAP1, GAS6, TUBB, GPATCH4, ALKBH3, TRIM16, TBCD, PTPRF, PPIL1, DCBLD2, SERBP1, TENM3, WDR82, ARFGEF2, TMEM254, MRPL12, MAB21L4, TTF2, CHURC1-FNTB,
SYNPO, BAG6, RSRC1, HNRNPA1, HAUS4, GALE, FARSB, TRMU, WDR59, DCTN2, MRPL45, ZMPSTE24, CCT6A, TACC3, VPS4A, SRSF4, CORO7-PAM16, PARD3, NCK2, GLI3, PSMG2, DNAJC7, SSR1, RXYLT1, PDLIM1,
TIMM8B, DHRS2, ZNF580, ANAPC16, RBMX, RPN1, R3HDM1, DKC1, MBNL1, SLC35A4, LAMA5, CAMK1D, GSK3B, DMAC2, CTDNEP1, HNRNPA2B1, YLPM1, TLN1, TRIP11, STOML2, RHOBTB3, UACA, ADCY8, CDK6, PLK1,
ZFHX4, SNRPG, HNRNPK, NADK2, EPHB2, BCKDHA, NSD2, NSMCE1, SRD5A3, CCDC152, SRSF1, LSM14A, TSPAN3, KRT80, FANCC, CDKAL1, MRPL24, PRR11, P3H1, NUDC, EIF2S3, KCMF1, ANP32E, CHCHD6, MRPS10,
MORF4L1, GPC6, URM1, TANC2, PCIF1, GDI2, SLC9D1, TBC1D5, FUS, ITGB3BP, TMED2, RANGAP1, LRRC20, MRAS, C16orf95, CNN2, POLR3H, RPTOR, HENMT1, NCOR2, PMVK, THEM6, CS, TCF25, BUB1B,
TIAM2, AGGF1, PXDN, DNMT1, ZFP41, TPGS1, SMC4, PRKAG1, CHLSN, UTP20, NIPSNAP1, LIN28A, TBC1D22A, UBE2E2, INTS9, CDK14, INPP4B, AP3S2, MRPL37, ACSF3, PALLD, ANP32A, TTL, RNF103-CHMP3, CDC16,
TMX2, CUEDC2, AKIP1, SMAGP, PKP4, NUDCD3, IP6K1, LSM14B, STMP1, PLOD1, TRA2B, RHNO1, USP5, C9orf85, MED10, FBXO42, CNOT7, PINX1, IGBP1, ALG12, CPSF3, USO1, EXOSC2, DDB2, TNRC6B,
ZFAND3, MSRB2, RNPS1, NAGLU, CHCHD5, ZNF688, RRM2, ZNF827, UNK, HUWE1, HMMR, DAG1, SZRD1, REXO4, CTIF, CDCA8, RCC1L, MRPL44, MRPS9, DCAF7, COX18, PFKM, DHX15, PRPF38A, CYREN,
NPIPB5, STK11IP, RRP1B, GGPS1, AHCYL1, DPH5, KIF5B, PTMA, SAP30L, DDX11, KPNA3, BIRC5, LZTR1, TRAP1, SCFD2, TMEM45A, QRSL1, TSPAN5, PRPF4, SPACA9, SET, FTO, RPL26L1, SNAPC5, CMTM8,
LIAS, ST3GAL2, UBE3A, NUP98, CANX, SPPL3, FGF21, TM9SF4, MRFAP1, SUPT20H, TANK, DYSF, YBX2, AAR2, ASAP1, HNRNPU, NEDD8, COQ2, MRPL14, USP48, ZWINT, TIMM44, HM13, EXOC3, DGCR8,
TXN2, WWC2, SAYSD1, DGUOK, CHORDC1, CCNY, NAP1L1, TUBGCP5, PRELID3A, HSPD1, VAMP3, PKIG, HDDC2, SFPQ, ZNF395, HP1BP3, MND1, PAIP1, KCTD15, FAT1, C1orf198, TMEM203, ERBIN, FSTL1, EEF2,
PRPF31, U2SURP, ASCC1, ESYT1, NOB1, LRP6, WNT6, BOD1, CEP41, CAMKK2, NFS1, DLGAP4, NAT10, MED22, CDC123, LONP2, DHX33, ALMS1, EEF2KMT, DTD2, TRAPPC9, WDR18, SCRN1, RAB7A, WAC,
TSR1, STRADA, LAYN, NFIB, NOL12, EMC1, DDX54, CSNK1G3, KIF2C, PTCH1, ADGRE5, STAU2, GEMIN6, PPP4C, TRIO, WDR70, SLC19A1, PFKP, PLPP4, NUDT18, KIF2A, MUSK, ARPC4-TTLL3, TAF15, CNKSR3,
EIF2S2, SWI5, PGLS, DCP1B, RTCB, POLR1A, GATAD1, PPME1, TEX261, PUS1, ITGA3, DOCK2, SMARCB1, HLCS, SMYD5, EBNA1BP2, JAGN1, VAC14, MED27, ERLEC1, CWC27, GLI2, MIB1, SPECC1L, CTBP1,
PPP3CB, CNOT1, NUBPL, BFAR
